LJP006 MCF10A 24H-canertinib-0.12
Homo sapiens, Enrichr library LINCS L1000 Chem Pert

Set type: genes differentially expressed after treatment with a drug or compound
Resource: https://clue.io/

Up-regulated or higher (156):
ARL6IP5, SEPHS2, AHNAK, SULT1A1, GPM6B, HCAR3, BNIP3L, CTSD, SOD2, H2AC6, METRN, BTG1, TMEM45A, BCL11A, GRN, GSE1, KYNU, DEFB1, MXI1, ZNF91, FXYD3, NPIPB3, PLEK, CA11, HSPB8,
ACKR3, PDCD4, MX2, CBLB, MUC1, IFITM1, C1S, TNS3, ORAI3, KRT6A, AOPEP, ATP2B1, RAB40B, PPL, ITGB4, CAPN1, C1R, SULF1, IFI27, CSTA, QPRT, COX5B, SERPINF1, LTBP1, ANXA4,
GAA, P4HTM, MUC4, SPATA20, RGS2, PLAAT4, VPS13C, CLDN10, ZSCAN31, IGBP1, OSR2, EPM2AIP1, MTSS1, RASSF2, TRIM22, H2AC25, CCNG2, SERPINA3, RARRES2, LAMP2, FBLN1, LCN2, PTGES, GATA6, EID1,
AKR1C2, VAV3, SH3YL1, SPAG4, SYNE2, ISG15, PDZK1IP1, CA12, GPNMB, TRIM29, PNRC1, YPEL5, SMPDL3A, EPHX1, TNFSF10, EFNA1, S100P, BBX, SPTSSA, FOLR1, SCPEP1, CFD, ABHD4, KLHL24, PIK3C2B,
H2BC12, CP, GM2A, H2BC5, SLC16A7, CYP4B1, AKR1C1, MEIS1, GSN, ID2, TXNIP, TENT5A, SH3BGRL, RARRES1, PRSS8, S100A4, WIPI1, ALDH2, PPM1H, S100A9, BLVRB, MXRA5, PAM, CFB, ATP2B4,
FAXDC2, S100A14, PDGFD, NDRG1, VPS13B, NUPR1, DDR1, RAB9A, PYCARD, AQP3, TSC22D3, SPINT1, MME, AHNAK2, ADIRF, SLC7A7, CLU, ZNF652, DUSP10, PIK3C3, ITGAV, ST6GALNAC2, DNAJB2, TM7SF2, F13A1,
GUSBP3, IL1B, GLUL, C3, C1RL, GATA3

Down-regulated or lower (170):
AKAP12, ANO1, ANP32E, ANXA3, APOBEC3B, AREG, ASF1B, ASPM, ATAD2, AURKA, AURKB, AZGP1, BIRC5, BRCA1, BUB1, CCN1, CCNA2, CCNB2, CCND1, CCNF, CDC20, CDC6, CDCA3, CDCA8, CDK1,
CDK2, CDKN3, CEACAM1, CENPA, CENPF, CENPN, CENPU, CEP55, CKS1B, CKS2, COTL1, CSE1L, DBF4, DDAH1, DDX3Y, DEPDC1, DLGAP5, DNAJC9, DONSON, DTL, DUSP4, DUSP5, DUSP6, EIF4EBP1, EIF5A,
EREG, ESPL1, ETV5, EXO1, EZH2, FANCG, FBXO5, FEN1, FN1, FOSL1, FOXM1, GAL, GINS1, GINS2, GTSE1, H2AZ1, H4C3, HBEGF, HJURP, HMGA2, HMGB2, HMMR, IER3, IGL, ITGB5,
KIF11, KIF14, KIF15, KIF18B, KIF20A, KIF23, KIF4A, KRT18, LAMA3, LBR, LIG1, LMNB1, LMNB2, MAD2L1, MALL, MCM10, MCM2, MCM3, MCM4, MCM5, MCM7, MELK, MKI67, MYBL1, MYBL2,
NCAPG, NCAPG2, NCAPH, NDC80, NEIL3, NEK2, NETO2, NIBAN1, NOP56, NSD2, NT5E, NUSAP1, PARP2, PBK, PDE4B, PHLDA1, PHLDA2, PIMREG, PLK1, PRC1, PSAT1, PTTG1, RACGAP1, RAD51AP1, RANBP1,
RFC3, RFC4, RFC5, RPS4Y1, RRM1, RRM2, SCML1, SDF2L1, SEPTIN11, SERPINE2, SFRP1, SH2B3, SHCBP1, SMC4, SNRPB, SPAG5, SPC25, SPDL1, SRM, STEAP1, STMN1, SUV39H1, TACC3, THBS1, TK1,
TMEM158, TMPO, TOP2A, TPX2, TRIP13, TTK, TUBB, TUBB3, TUBB4B, TYMS, UAP1, UBE2C, UBE2S, UPP1, USP1, VIM, VRK1, YKT6, ZEB1, ZWINT
